Gene list: Genes Changed In Striatum From The 75 Wk MJD84.2 Mice GSE107958
Species: Mus musculus
Database: Enrichr library HDSigDB Mouse 2021
Study: GSE107958
Set type: gene signatures collected for Huntington's disease research
Resource: https://www.hdinhd.org/

Genes (114):
- Acy3 (aminoacylase 3)
- Adamts16 (ADAM metallopeptidase with thrombospondin type 1 motif 16)
- Aifm3 (apoptosis-inducing factor, mitochondrion-associated 3)
- Aldh1a3 (aldehyde dehydrogenase family 1, subfamily A3)
- Arhgef16 (Rho guanine nucleotide exchange factor 16)
- B3gnt4 (UDP-GlcNAc:betaGal beta-1,3-N-acetylglucosaminyltransferase 4)
- Bmp4 (bone morphogenetic protein 4)
- Btbd16 (BTB domain containing 16)
- C2 (complement C2)
- Cabp7 (calcium binding protein 7)
- Cacng5 (calcium channel, voltage-dependent, gamma subunit 5)
- Camk2n2 (calcium/calmodulin-dependent protein kinase II inhibitor 2)
- Ccdc190 (coiled-coil domain containing 190)
- Cdca7l (cell division cycle associated 7 like)
- Chat (choline O-acetyltransferase)
- Chdh (choline dehydrogenase)
- Cldn14 (claudin 14)
- Cldn19 (claudin 19)
- Col15a1 (collagen, type XV, alpha 1)
- Cotl1 (coactosin like F-actin binding protein 1)
- Ctbp2 (C-terminal binding protein 2)
- Dct (dopachrome tautomerase)
- Depdc1b (DEP domain containing 1B)
- Dmrta1 (doublesex and mab-3 related transcription factor like family A1)
- Drd5 (dopamine receptor D5)
- Ecel1 (endothelin converting enzyme-like 1)
- Elfn1 (leucine rich repeat and fibronectin type III, extracellular 1)
- Enho (energy homeostasis associated)
- Enpp6 (ectonucleotide pyrophosphatase/phosphodiesterase 6)
- Esm1 (endothelial cell-specific molecule 1)
- Etnk2 (ethanolamine kinase 2)
- Eya4 (EYA transcriptional coactivator and phosphatase 4)
- Fam186b (family with sequence similarity 186, member B)
- Fbln5 (fibulin 5)
- Fgfr4 (fibroblast growth factor receptor 4)
- Gdpd2 (glycerophosphodiester phosphodiesterase domain containing 2)
- Gli1 (GLI-Kruppel family member GLI1)
- Gpr153 (G protein-coupled receptor 153)
- Gpr4 (G protein-coupled receptor 4)
- Grin2d (glutamate receptor, ionotropic, NMDA2D (epsilon 4))
- Gstt1 (glutathione S-transferase, theta 1)
- Gucy2f (guanylate cyclase 2f)
- H4c2 (H4 clustered histone 2)
- Homer2 (homer scaffolding protein 2)
- Hopx (HOP homeobox)
- Hrob (homologous recombination factor with OB-fold)
- Htr2a (5-hydroxytryptamine (serotonin) receptor 2A)
- Il33 (interleukin 33)
- Ip6k3 (inositol hexaphosphate kinase 3)
- Irak3 (interleukin-1 receptor-associated kinase 3)
- Itih3 (inter-alpha trypsin inhibitor, heavy chain 3)
- Kcnk13 (potassium channel, subfamily K, member 13)
- Kcnk5 (potassium channel, subfamily K, member 5)
- Lad1 (ladinin)
- Lmo1 (LIM domain only 1)
- Lrat (lecithin-retinol acyltransferase (phosphatidylcholine-retinol-O-acyltransferase))
- Ly6g6f (lymphocyte antigen 6 family member G6F)
- Matn1 (matrilin 1, cartilage matrix protein)
- Mcam (melanoma cell adhesion molecule)
- Mcemp1 (mast cell expressed membrane protein 1)
- Mmp15 (matrix metallopeptidase 15)
- Mrgpre (MAS-related GPR, member E)
- Nbl1 (NBL1, DAN family BMP antagonist)
- Ngfr (nerve growth factor receptor (TNFR superfamily, member 16))
- Nhlrc4 (NHL repeat containing 4)
- Nnat (neuronatin)
- Nppc (natriuretic peptide type C)
- Npr1 (natriuretic peptide receptor 1)
- Nr1i3 (nuclear receptor subfamily 1, group I, member 3)
- Nt5e (5' nucleotidase, ecto)
- Nudt17 (nudix hydrolase 17)
- Pde8a (phosphodiesterase 8A)
- Pdlim2 (PDZ and LIM domain 2)
- Pgf (placental growth factor)
- Plp1 (proteolipid protein (myelin) 1)
- Pmaip1 (phorbol-12-myristate-13-acetate-induced protein 1)
- Ppl (periplakin)
- Ppp1r14c (protein phosphatase 1, regulatory inhibitor subunit 14C)
- Prob1 (proline rich basic protein 1)
- Prx (periaxin)
- Qdpr (quinoid dihydropteridine reductase)
- Rag1 (recombination activating 1)
- Rgsl1 (regulator of G-protein signaling like 1)
- Sack1b (scaffolding CK1 anchoring protein B)
- Sema4g (sema domain, immunoglobulin domain (Ig), transmembrane domain (TM) and short cytoplasmic domain, (semaphorin) 4G)
- Sema6d (sema domain, transmembrane domain (TM), and cytoplasmic domain, (semaphorin) 6D)
- Sgcz (sarcoglycan zeta)
- Shd (src homology 2 domain-containing transforming protein D)
- Shisa6 (shisa family member 6)
- Slc12a8 (solute carrier family 12 (potassium/chloride transporters), member 8)
- Slc24a3 (solute carrier family 24 (sodium/potassium/calcium exchanger), member 3)
- Slc25a18 (solute carrier family 25 (mitochondrial carrier), member 18)
- Slc25a48 (solute carrier family 25, member 48)
- Slc45a3 (solute carrier family 45, member 3)
- Slc5a7 (solute carrier family 5 (choline transporter), member 7)
- Slc67a1 (solute carrier family 67 member 1)
- Slc6a11 (solute carrier family 6 (neurotransmitter transporter, GABA), member 11)
- Sncg (synuclein, gamma)
- Strip2 (striatin interacting protein 2)
- Susd2 (sushi domain containing 2)
- Svep1 (sushi, von Willebrand factor type A, EGF and pentraxin domain containing 1)
- Thrsp (thyroid hormone responsive)
- Tmc3 (transmembrane channel-like gene family 3)
- Tmem114 (transmembrane protein 114)
- Tmem266 (transmembrane protein 266)
- Tnfrsf13c (tumor necrosis factor receptor superfamily, member 13c)
- Traf1 (TNF receptor-associated factor 1)
- Treml2 (triggering receptor expressed on myeloid cells-like 2)
- Trpc3 (transient receptor potential cation channel, subfamily C, member 3)
- Tspan2 (tetraspanin 2)
- Tspan33 (tetraspanin 33)
- Whrn (whirlin)
- Wnt5b (WNT family member 5B)
- Zar1l (zygote arrest 1-like)
